Lead(IV) Acetate-600 mg/kg in Saline-Rat-Liver-3d
Rattus norvegicus, Enrichr library DrugMatrix

Set type: genes differentially expressed in rat or human cells and tissues after a compound
Resource: https://ntp.niehs.nih.gov/drugmatrix/

Up-regulated or higher (275):
Smpdl3a Vps29 Zeb1 Rpl29 Eif4a1 Timm23 Chst10 Prdx1 Emc3 Inmt Atp5mc1 Gsta2 Pfkfb1 Ppif Icam1 Rbks Tbca Erlin1 Rdh7 Sds Grpel1 Ankrd46 Fmo5 Mgst1 Timm10
Hmga2 Fmo3 Stat3 Adi1 Chmp5 Mcee Cyp3a18 Ivns1abp Cib1 Wfdc2 Urah Glul Tmem14c Psme1 Hspa8 Plpbp Vdac3 Glod5 Csad Mrps35 HSD3B Crym SULT1C1 Proc Tmem205
Farsb Atp5f1c Psmb4 Atp5mf Pold4 Pc Pccb Atp5pb Sorbs1 Rpl32 Apoa2 Nupr1 Cldn3 Pfdn1 Chpt1 C5h1orf50 Bcap31 F5 Enpp2 Cyp2e1 Pfdn5 Rps20 Spp2 Dcxr Aldh6a1
Nipsnap1 Capn15 Jagn1 Immt Mrpl43 Nr1i2 Rpl10 Lrpprc Rps11 Map2k5 Zfand6 Nme2 Pnpla2 C5l1 Uxt Rida LOC679725 Uqcrc2 Hprt1 Rab5if Cdo1 Dnajb9 Acyp1 Adra2b Polr2i
Rnf7 Cela1 Cisd1 Mdh2 Fmo1 Nit2 Hsd17b2 Gchfr Apoc1 Atp5f1a Ndufs6 Churc1 Dusp11 Prpsap2 Adora3 Mrps28 Gc Tmt1a C2 Cyp3a23-3a1 Gjb1 Lyplal1 Smad5 Azgp1 Gnpnat1
Ttc1 Agt Mrpl17 Sar1b Prdx4 RGD1561181 Baat Papss1 Retreg1 Ndufb11 Glyatl2 Klhl24 Ibsp Clta Sdhd Mag Eif2s2 Mpc1 Ndufs2 C4bpb Hdip1 Cyp2c22 Decr1 Hacl1 Akr1c14
Sult1e1 Cltc Dnaja2 Hadh Scn4a Ccs Slc38a3 Pxmp4 Ebpl Rnd2 Sdf4 Rpl35a Hmgb1 Rps8 Rnase4 Dpys Khk Babam2 Tspan12 Pigu Txn1 Tp53i13 Bri3 Mrpl16 Clock
Hao2 Cxcl9 Cxxc5 Mmp2 Ccl22 Rbp1 Ctsh Prdx2 Cpq Ephx1 Mbl1 Rps7-ps20 Nlgn2 Pon2 Rdh16 Acadm Isca2 Itih4 Arg1 Cmbl Gemin6 Ran Ang Banf1 Ccl6
Pecr Gpat4 Cstb Jade1 Hp Apoa1 Rcl1 Perp Mat2b Akap4 Rps5 Pts Cfi Asgr1 Amacr Rps10 Popdc2 Mrpl41 Lamtor2 Mtss1 Uqcrh Ahcy Slc25a30 Gys2 Smim7
Cks1b Slc25a33 Herpud1 Rps17 Acaa2 Sfr1 Cdk9 Pabir1 Btf3 Hoga1 Selenow Cops9 Selenof Gch1 Apcs Tacr1 Tmem256 Slc37a4 Ca5a Zc3h15-ps3 Cyp2c11 Marchf6 Fh Upb1 As3mt
Tceal8 Ube2b Gnmt Serpina10 Cpt1a Eef1b2 Mrps33 Msrb1 Selenoh Dsp Mgmt Psma2 Ak3 Ugt2b15 Arf4 Polg2 Alb Pbld1 Calm2 Cyp1a2 Pxmp2 Psma6 Smim26 Hsd3b7 Atp6v1f

Down-regulated or lower (325):
Cebpa, Psma5, Tpsb2, Dpp4, Hsd17b6, Tln2, Kdelr2, Srsf5, Emc10, Notch2, Pitpnb, Ttn, Tmem150a, Ppa1, Bkgd, Cth, Pck1, Bmal1, Ctsc, Cpb2, Znrf1, Hacd2, Apoa5, Vkorc1, Bckdhb,
Gars1, Sqor, Nrep, Arap1, Rps3a, Tubb4b, Akr1a1, Map4k3, Ndufa3, Slc19a2, Mal2, Tsku, Hnrnpm, Cyp51, Clu, Txnip, Samm50, Eef2, Amfr, C9, Psme4, Slc22a7, Sigmar1, Gckr, Fbxo9,
Mtarc2, Dnaaf9, Tmpo, Carhsp1, Slc10a1, Sptbn1, Phlda3, Plau, Smpd1, Ca3, Selenop, Lrp1, Diaph1, Kynu, Atp5mc3, Septin9, Avpr1a, Slc27a2, Pttg1ip, Gclc, Napa, Pgam1, Hspe1, Acsl3, Slc22a18,
Uso1, Rpl23, Rab38, Oas1k, Rnf8, LOC302085, Kdelr1, Atp6ap2, Dnpep, Idi1, Insig2, Abcc6, Cavin3, Secisbp2l, Fetub, Nr1h4, Mvk, Hmgcs1, Ubqln1, Ddx6, Pnrc2, Trap1, Acadvl, Tgm2, Sc5d,
Rpl18, Serpina3n, Grhpr, Pdia5, Nudt4, Rpl12, Tcp1, Eif5, Sdhb, Slco2b1, Dab2ip, Adipor2, Mst1, G6pc1, Gbe1, Serping1, Ip6k1, Ier2, Lcat, Inpp5b, Clpx, Ppp2r1b, Cxcl12, Fbxo7, Sod2,
Prph, Sumo3, Cmtr1, Hal, F10, Serpina3c, Pgk1, Lypla2, Tmem176a, Spon2, Alad, Adtrp, Acaa1b, Dgat2, Echdc1, Tst, Tat, Sparc, Cyp7a1, Hpn, Rbm8a, Acss2, Sub1, Sert1, Usp3,
Nit1, Chka, Rai14, Myd88, Rps19, Adh1c, Hbs1l, Akr1c3, Abtb2, Aifm1, Myh9, Ppdpf, Atp1b1, Plg, Apoe, Cyp2c6, Calm3, Nomo1, Litaf, Cdc50a, Prelid1, Rbm39, Acsl4, Hspa5, Xpo7,
Fads2, Mrps16, Cd14, Acadl, LOC685548, Acsl1, Pnrc1, Scp2, Rab29, Tmed7, Agpat2, Dus1l, Btg2, Mif, Pgap6, Ndufb10, Nsdhl, Enpp3, Sec22b, Bcas2, Cyp4f6, Echs1, Akr1d1, Shfl, LOC100125365,
Lsr, CES5, Swi5, Ube2f, Psmc2, Mtarc1, Furin, C4bpa, Fdft1, Hrg, Prlr, Canx, Tyrobp, Rnf10, Fahd2a, Pdia3, Tmed9, Asic3, Wsb2, Ccdc47, Pkig, Srd5a1, Gstt3, Tsc22d1, Helz2,
Alcam, Arhgef19, Sult2a1, Pemt, Lman1, Kctd6, Pmvk, Fth1, Ebp, Psmb3, Cyp2f4, Ldhal1, Tram1, Adamts1, Ppp1r3c, St3gal6, Mrfap1, Os9, Stac3, Comt, Ube2l6, Cdh1, Stbd1, Rcbtb2, Kank1,
Cyb5a, Prodh2, Slc25a25, Acp2, Ncl-ps1, Mvd, Psmd4, Ldha, Psme2, Rnf26, Tent2, RGD1565157, Shmt2, Psmg1, Fads1, Plpp3, Lhpp, Gstm1, Gsta3, Gck, Pmpca, Rpl39, Peli1, Acly, Pgrmc2, C3,
Cd302, Papss2, Mbd3, Fabp1, Acads, Psmd2, Snw1, Sod1, Rrp7a, Tpt1, Msmo1, Gk, Aldh3a2, Nos2, Rbm25l1, Lyve1, Ctdsp1, Tollip, Ugp2, LOC120101643, Rps6, Faap24, Hhex, Tmem97, Fasn,
P4hb, Fbxw5, Lcn2, G0s2, Parp16, Me1, Mgat4b, Mrps5, Pgrmc1, Rarres2, Serpind1, Fabp7, Pkdcc, Osgin1, Cycs, Atf3, Psma4, Zfp36l1, Pdia4, Kcna2, Copz1, Cp, Trim28, Dlc1
